Organism: Homo sapiens
Source: Harmonizome dataset NIBR DRUG-seq U2OS MoA Box Gene Expression Profiles
Set type: drug perturbation
Association: gene-drug perturbation associations by differential expression of gene following drug perturbation
Measurement: gene expression by RNA-seq

Increased expression (5):
- TIMM8B (translocase of inner mitochondrial membrane 8 homolog B)
- RPS28 (ribosomal protein S28)
- BOLA3 (bolA family member 3)
- SELENOW (selenoprotein W)
- NDUFA11 (NADH:ubiquinone oxidoreductase subunit A11)

Gene list: AA-07-BW60_0.01uM
Dose=0.01uM, Moclobemide, MAO-A Inhibitors targeting MAOA (Novartis, 4235)
Link: https://pubchem.ncbi.nlm.nih.gov/compound/4235
